Organism: Homo sapiens
Source: Enrichr library LINCS L1000 Chem Pert
Set type: genes differentially expressed after treatment with a drug or compound
Resource: https://clue.io/

Up-regulated or higher (28):
- ZWINT (ZW10 interacting kinetochore protein)
- GADD45B (growth arrest and DNA damage inducible beta)
- AARS1 (alanyl-tRNA synthetase 1)
- TBC1D1 (TBC1 domain family member 1)
- CILP (cartilage intermediate layer protein)
- ASAP2 (ArfGAP with SH3 domain, ankyrin repeat and PH domain 2)
- IFT122 (intraflagellar transport 122)
- CLU (clusterin)
- ENPP1 (ectonucleotide pyrophosphatase/phosphodiesterase 1)
- CDC14B (cell division cycle 14B)
- ATP6V0A1 (ATPase H+ transporting V0 subunit a1)
- PCLAF (PCNA clamp associated factor)
- ADH5 (alcohol dehydrogenase 5 (class III), chi polypeptide)
- HLA-DRA (major histocompatibility complex, class II, DR alpha)
- KIR2DS5 (killer cell immunoglobulin like receptor, two Ig domains and short cytoplasmic tail 5)
- PLCE1 (phospholipase C epsilon 1)
- AKT1 (AKT serine/threonine kinase 1)
- CPD (carboxypeptidase D)
- SNHG20 (small nucleolar RNA host gene 20)
- CEP76 (centrosomal protein 76)
- IL16 (interleukin 16)
- TMEM230 (transmembrane protein 230)
- CDKN2D (cyclin dependent kinase inhibitor 2D)
- TCP11L1 (t-complex 11 like 1)
- ADAP1 (ArfGAP with dual PH domains 1)
- HTR5A (5-hydroxytryptamine receptor 5A)
- CST6 (cystatin E/M)
- APMAP (adipocyte plasma membrane associated protein)

Down-regulated or lower (12):
- ZNF79 (zinc finger protein 79)
- ZNHIT2 (zinc finger HIT-type containing 2)
- C6orf62 (chromosome 6 open reading frame 62)
- ZNF783 (zinc finger protein 783)
- CRB1 (crumbs cell polarity complex component 1)
- ZNHIT6 (zinc finger HIT-type containing 6)
- COASY (Coenzyme A synthase)
- AP1S2 (adaptor related protein complex 1 subunit sigma 2)
- CDK7 (cyclin dependent kinase 7)
- GLYR1 (glyoxylate reductase 1 homolog)
- CIB2 (calcium and integrin binding family member 2)
- LPGAT1 (lysophosphatidylglycerol acyltransferase 1)

Set: CPC008 PC3 24H-BRD-K33680967-10.0
